Gene list: Tobramycin-40 mg/kg in Saline-Rat-Kidney-14d
Species: Rattus norvegicus
Database: Enrichr library DrugMatrix
Set type: genes differentially expressed in rat or human cells and tissues after a compound
Resource: https://ntp.niehs.nih.gov/drugmatrix/

Up-regulated or higher (307):
Acaa2 Acox1 Acta2 Acy1 Adamts1 Adh1c Ahcy Aif1 Alad Ankrd13c Anxa5 Ap2m1 Apeh Arhgdib Atp1b1 Atp5f1a Atp5mc1 Atp5mc2 Atp5mc3 Atp5pb Atp6v0b Atp6v0e2 Bckdhb Bex3 Bola3
Bpnt1 C18h18orf32 C1h11orf58 Calb1 Calm2 Card19 Cd48 Cd63 Cd74 Cdc42 Ces1c Chchd3 Chmp5 Cisd3 Clic4 Cltc Cltrn Clu Cmbl Col18a1 Col4a1 Col6a1 Comt Cope Copz1
Cox7a2l Cpne8 Crtap Csrp1 Ctsd Ctsl Ctss Cxcl10 Cxcl11 Cxcl16 Cycs Cyp2e1 Cyp4a8 Dcn Dek Depp1 Dnpep Echs1 Eci3 Eef1b2 Eif2s1 Eif4a1 Emc10 Emc2 Enpep
Epcam Erlin1 Erp29 Esd Etnk1 Fam120a Fam98a Fbln5 Fh Flna Fth1 Furin G0s2 Galnt11 Gars1 Gatad2b Gdi2 Ggh Gpx2 Gstt3 Haao Havcr1 Hemk1 Hexa HIST1H4B
Hmgn3 Hnrnpf Hnrnpk Hsbp1 Hspa4 Hspe1 Ikbkb Inmt Ints14 Irf7 Itpa Jup Kgd4 Klc4 Lamtor1 Lcn2 Lcp1 Ldha Ldhal1 Ldhb LOC100910973 LOC120102456 Lrp2 Lrpprc Lsm5
Ltbp4 Lypla1 Macroh2a1 Mcrip2 Mesd Mgat4b Mgp Mgst1 Micos10 Minpp1 Mogs Mpp1 Mpst Mrpl17 Mrpl28 Mtarc2 Myh9 Nat8f3 Ndufa5 Ndufaf7 Ndufb5 Ndufb8 Ndufv2 Nedd4 Nedd8
Nek6 Nhej1 Nherf1 Nit2 Nme1 Nme2 Nnt Npc2 Ntmt1 Ola1 Ostf1 Pacc1 Pah Pbld1 Pccb Pcolce Pdia3 Pfdn1 Pgam1 Pgap2 Pgk1 Phb2 Pitpnb Plpbp Polr2g
Ppp1cc Ppp2ca Prc1 Prcp Prodh2 Psma2 Psma5 Psma6 Psmb10 Psmb3 Psmb7 Psmc1 Psmc2 Psmd2 Psme1 Psme2 PTHR1 Pts Pttg1ip Rab11a Rack1 Rarres2 Rbbp6 Rbbp7 Rbis
Rbp1 Rexo2 Rfk RGD1561181 RGD1565157 Rheb Rhoa Rhoc Rida Rpl10 Rpl10a Rpl23 Rpl29 Rpl32 Rpl39 Rps10 Rps15 Rps17 Rps19 Rps3a Rps6 Rps8 RT1-Da RT1-DMb Rtcb
Sae1 Samm50 Sat2 Sc5d Sdcbp Sdhd Sec11a Selenof Serp1 Serpina3n Serping1 Skap2 Slc22a12 Slc22a18 Slc22a5 Slc25a10 Slc25a3 Slc31a2 Slc34a2 Slc4a4 Smpd1 Snrpel1 Snx3 Sod2 Sostdc1
Sparc Spcs3 Spp1 Spp2 Sptbn1 Srsf5 St3gal5 St3gal6 Stmn1 Sub1 Swi5 Tagln2 Tbca Tceal9 Thnsl2 Tln1 Tm9sf2 Tmbim6 Tmed10 Tmed2 Tmed4 Tmed9 Tmem134 Tmem147 Tmem150a
Tmem183a Tmlhe Tmt1a Tomm22 Tpt1 Tram1 Trappc2 Trappc6a Tsen34 Tspan3 Ttyh3 Tuba1b Tubb4b Tubb5 Tyrobp Upb1 Urod Use1 Usp3 Usp5 Vdac2 Vim Vps25 Wdr83os Wfdc2
Wls Ybx1 Ywhah Zfand6 Zfp36l2 Zfp524 Zfyve1

Down-regulated or lower (293):
Aadat, Abhd14b, Abhd17c, Abtb2, Acaa1b, Acadm, Acsl1, Acsl3, Acsm2, Acss2, Adam10, Adi1, Adora3, Adss2, Agxt2, Aifm1, Akr1b1, Akr7a3, Aldh3a2, Aldh6a1, Ammecr1l, Anpep, Apcs, Arf4, Arf5,
Arl15, Arl8b, Atg101, Atp1b3, Atp2b1, Atp5f1c, Atp5f1d, Atp6v1a, Atp6v1c1, Atp6v1c2, Atp6v1h, Atrnl1, Baat, Bach1, Banf1, Bmal1, Brpf1, Bsg, Bsnd, Btf3, C13h1orf116, Calml4, Canx, Ccni, Cdh1,
Cdk19, Chst10, Chtopl1, Cisd1, Clcnka, Clp1, Clpx, Cndp1, Cnot2, Coa5, Copb2, Cops9, Cpd, Cpt1a, Cryz, Csad, Cth, Ctsh, Cxxc5, Cyp4b1, Dao, Dapk1, Dcun1d5, Ddc, Ddx50,
Decr1, Defb1, Degs1, Dmgdh, Dohh, Dpp7, Dus1l, Dusp2, Dusp7, Egf, Egln1, Ehhadh, Eif4g2, Eif5, Entpd4, Eps8l2, Ermard, Ethe1, Faap24, Fam20c, Fbxo9, Fmo3, Folr1, Fundc1, G6pc1,
Gadd45a, Gatm, Gbe1, Gclc, Gldc, Glod5, Glul, Glyatl2, Gnb1, Golga4, Gpx3, Grhpr, Gsta2, Gsta3, Gstp1, Gucy1b2, H1f0, Hacl1, Hadh, Hand1, Hbs1l, Herpud1, Higd2a, Hipk1, Hmga2,
Hmgn1, Hrg, Hspa5, Iah1, Ibsp, Igfbp3, Igfbp5, Immt, Inhbe, Ipmk, Isyna1, Itm2c, Ivd, Kank1, Kcna2, Khk, Kifc1, Klf9, Klk1b3, Pnp, Kmo, Kmt5a, Krt15, Krt7, L1cam,
Lad1, Lage3, Lamtor2, Laptm4b, Ldhd, Lman1, LOC103690178, LOC120101643, LOC494529, LOC690109, Lrpap1, Ltn1, Macrod1, Map4k3, Marchf6, Mbd3, Mecom, Mgat1, Mif, Mmp2, Mpc1, Mrpl10, Mrpl15, Mrps24, Mrps35,
Mrps5, Mrps7, Mrps9, Msrb1, Nap1l4, Ncln, Ndufa3, Ndufb11, Ndufs7, Neurl2, Nfe2l2, Nit1, Nlgn2, Nptxr, Nr1h4, Nt5e, Nudt4, Osgin1, Pabir1, Papola, Pck1, Pdk3, Pecr, Perp, Pfdn5,
Pgap6, Pigr, Pklr, Pkp4, Plekha1, Plekhb2, Plpp3, Pole4, Popdc2, Ppie, Ppp1r1a, Ppp1r1b, Ppp2cb, Prlr, Proc, Prph, Psat1, Psmd3, Psmd4, Psph, Pth2r, Pxmp4, Pyroxd2, Rab11b, Rab29,
Rapgef5, Rbpms2, Ren, RGD1564906, Rnf114, Rnf19a, Rnf5, Rnpep, Rnps1, Rpl12, Rpl6, Rps11, Rrp7a, S100a1, S100a4, Sccpdh, Scn4a, Scnm1, Scoc, Scp2, Selenop, Sema6d, Serf2, Sert1, Slc16a1,
Slc22a2, Slc25a36, Slc38a2, Slc3a1, Slc45a3, Slc6a18, Slc7a12, Slco1a1, Smad5, Snw1, Snx5, Srsf11, Dst, Sumo3, Tacr1, Taldo1, Tff3, Tmem256, Tmem50b, Tnfrsf11b, Tns1, Tpcn1, Trak1, Trir, Tsc22d4,
Txn1, Txnip, Ube2b, Ube2z, Ubl3, Ubqln1, Ugdh, Umod, Vapb, Vegfa, Vps37a, Vps51, Washc3, Wbp1l, Wbp2, Xylb, Zeb1, Zfp36l1
